Organism: Homo sapiens
Source: Harmonizome dataset Carcinogenome Chemical Perturbation Carcinogenicity Signatures
Set type: small molecule perturbation
Association: gene-small molecule perturbation associations by differential expression of gene following small molecule perturbation
Measurement: gene expression by L1000 assay

Increased expression (194):
PACSIN3, ANO10, CHMP6, SNX11, FOS, CBX1, WIF1, SUOX, USP6NL, COPZ1, CPPED1, IPO13, SSH1, ATP5MC1, SEPHS1, DMXL1, CUTC, PNPO, GNA12, UBE4A, TLCD3A, BEST1, CLTCL1, TSC1, ARFGAP2,
IGFBP4, SNTA1, CYP1B1, EIF3E, ZNF76, CDK5RAP2, IGFALS, VPS11, PARK7, CAPN6, NAXD, FNBP1, SP2, DHTKD1, WDR6, NUP155, BRINP3, SLC26A2, ACSM5, CALCOCO2, GALNT1, TOE1, GMPPB, SRR, ZMYM1,
ANAPC10, OLFML3, CDH18, SZT2, LIG4, BATF3, MDN1, FBXL5, NAV3, FBXO2, RWDD3, SKI, SPOP, UGGT2, RPS8, NSF, LYRM9, CDK2, SPRY2, SNF8, CDK5RAP1, CEMIP2, TMEM185B, PLSCR1, DIP2C,
GIN1, COPZ2, TULP4, ST8SIA4, ARMCX3, PITX2, PLCB4, MAP3K14, PHB1, GGT5, ASMTL, FOXK2, HECTD4, DHX8, ZZZ3, TEAD1, MED13, TBC1D12, ATP1A3, SYTL3, KCTD3, TMUB2, NT5C2, ASCC2, STATH,
ECHDC3, ANKRD44, ZMYND11, RPS26, PRDX1, NFE2L1, NEK3, MTHFSD, N4BP2L1, FBXL4, FMO3, KCNJ16, NPTX1, EHHADH, PAIP2B, FZD2, WDFY3, GPRC5B, PDK2, DOP1A, SMARCE1, TXNRD3, SLC22A1, DNMT3B, AASS,
PHYH, SLC46A3, PPP1R10, SLC16A6, IER2, ARID4B, MORF4L2, PHACTR2, FXR2, ASB6, RAB32, MPPED2, ENPP1, ARHGAP22, PUS3, DCLRE1C, STX18, ARL17B, MCM10, FGF4, CDO1, CNTNAP1, DOHH, MAP3K1, GCM1,
RSAD1, PHKA2, TBC1D1, STK26, UPF2, TBCE, JAM3, VPS28, SLC25A13, SMU1, EBI3, IPO5, SPTBN4, ASPA, AARS1, PSPC1, NYNRIN, TEX30, VWA1, KIAA0232, TUBGCP3, NKAPD1, CLMN, FGGY, FOLH1,
EIF4H, KRT31, GALK1, PDZD8, COL6A3, JADE1, LOC102724560, FOXC1, RBM23, EIF4EBP3, LIPG, HIPK2, PER3, MOCS1, SLC44A1, NUDT6, LSM2, ANKRD17, TBL1XR1

Decreased expression (180):
KDM3A, ITFG1, CCNB2, CXADR, FASTKD5, FYN, RABL6, LOC102723713, TMEM59, FAIM, DNAJA2, NHERF4, LAMA5, POLR2M, CYTIP, RNF111, MGAT4B, SPIN2B, LOC102724428, SYCP2, EDN2, PLS1, SOSTDC1, USP3, FRK,
CHD9NB, IMMT, GRIP2, ADRM1, KLHL36, GIT1, CDK3, CCDC91, TIGAR, ZNF267, SEMA6D, OR10H1, ACTR1B, MISP, CD40LG, HCAR3, GSTT4, LPAR3, NETO2, CBX4, ITGB7, MRPL35, VPS35, TMC6, ARHGAP4,
CA9, FAABTP, ORC6, FILIP1L, FXYD3, GPA33, PODXL, SPG21, PRR14, FEZ2, UBE2Q1, MED21, PIGK, GTF3C3, MAGEA8, ADAM23, SIAH1, UNC50, LSM7, HEXB, ZSCAN16, PINLYP, SEMA6B, LONRF3, LRRC42,
SPON2, MOB4, LUC7L, B3GNT4, RAB40C, NPIPA6, TBCB, H2BC5, TMEM45A, MAFK, FTSJ3, FAM124B, BSG, DEF6, NDUFS7, ERCC3, BMP4, TERT, FLCN, TCN1, DDRGK1, TSPYL2, CD38, PLTP, CCNP,
TUFT1, MTX2, NBEAL2, SLC16A8, LRRC14, LZTS3, CCDC88C, EFHC1, ZC3H12A, CNIH3, FOSL2, INTS14, ITGA2B, SLC6A8, COL17A1, RRN3, SCARB1, ZNF493, RB1, IRF8, CFDP1, STYK1, TSPAN1, TCF12, FLT4,
MEGF6, SP140L, CCL15, KLHL1, TAFAZZIN, MICALL2, TCP11, WNT8B, AREL1, DENND2B, RAD51AP1, ACTL6A, PPP1R9A, NUP58, RASSF7, H2AC25, PTH2R, TMEM126B, PTGER2, CIC, RNF103, WDR83OS, IRF6, CAPRIN2, PCDHGA9,
ITPRID2, TCF3, GAS1, DRD5, ANKZF1, DNAH9, CLCN2, COX6B1, TFG, ABI3BP, GALK2, LAMP5, DOC2B, BNIP2, PKD2L1, P3H2, APOBEC1, DNAH7, ZYX, LGMN, YARS2, IL24, KCNF1, PKM, MYZAP,
PSMD8, DENND4B, AHNAK2, ERN2, ADORA2A

Set: CRCGN015_HEPG2_48H:H13
methyl methacrylate 98.44 um perturbation at 48 h in HEPG2 (Carcinogenome)
